Ethaverine
Homo sapiens, Enrichr library LINCS L1000 Chem Pert Consensus Sigs

Set type: genes differentially expressed after treatment with a drug or compound
Resource: https://maayanlab.cloud/sigcom-lincs/#/Download

Up-regulated or higher (244):
ABAT, ACSF2, ACVR1B, ADCY2, ADGRG2, ADGRG6, AEBP1, ALDOB, ANKRD10, AOX1, AP1G2, APOD, ARGLU1, ASPN, ATP2A3, AUH, BAZ2B, BPIFA1, C2CD5, CALB1, CAPG, CAPN1, CBX5, CCN1, CCN2,
CCND3, CCNI, CCPG1, CD36, CD55, CD58, CDKN2C, CEACAM5, CEACAM6, CFH, CGRRF1, CHRDL1, CILP, CIRBP, CLINT1, COL11A1, CORO1B, CP, CPT1A, CREBL2, CSRP1, CXCL12, CXCL14, CXCR4, CYB5R3,
CYBA, CYFIP2, CYP1B1, DCN, DDB2, DDIT4, DERA, DGKA, DGLUCY, DNAJC12, DPT, DPYD, DPYSL2, DTX4, DYNLRB1, EPOR, EPS15, ERBB2, ERMP1, F13A1, FABP4, FADS1, FAXDC2, FBLN1, FBLN5,
FKBP1B, FOXO4, G0S2, GABRP, GAS1, GATM, GLRX, GNG11, GOLGA8A, GOLGA8H, GPSM3, GRB14, GREM1, GRIK2, GSTP1, HACD2, HCFC1R1, HLA-DPB1, HLA-DRA, HMG20B, HOMER2, HOXB2, HOXC6, HS2ST1, HSD17B11,
ICMT, ID1, IGFBP5, IKZF1, IL1R1, IL32, IL6ST, IMPA2, INAVA, INHBA, INPP5A, INSR, ITGA5, ITGB5, KCNK1, KDELR3, KRT15, KRT23, KRT7, LEPR, LHPP, LPCAT4, LPGAT1, LPP, LRP5,
LTBP3, LXN, LY75, MACROD1, MAOA, MBNL2, MGAT4B, MGP, MICAL2, MINK1, MMP1, MMP7, MMUT, MRPS10, MT1E, MT1F, MT1G, MT1H, MT1HL1, MT1X, MT2A, MTA1, MTFR1, MVP, MXRA5,
MYLK, NAA40, NAV2, NDUFS8, NDUFV1, NME7, NOTCH2, OPN3, OSBPL8, PAM, PAN2, PBX1, PCK2, PCNP, PCP4, PDE10A, PDGFD, PDGFRL, PDLIM2, PEG10, PELI2, PHACTR2, PIK3IP1, PIM1, PLPP2,
PNPLA6, POLD4, PPFIA1, PPOX, PPP1CA, PRB3, PRELP, PRKCA, PROM1, RAB29, RAP1GAP, RB1CC1, RBM47, RECK, REV1, RNF19B, S100A4, S100P, SAV1, SCN3A, SCNN1A, SDC1, SDC4, SERPINA5, SGCE,
SH3BGRL, SH3YL1, SLC15A2, SLC24A3, SLC26A2, SLC35E3, SLC39A14, SORBS3, SPINK1, SPINT2, SPOCK1, SPSB3, SRPX, SSH3, ST3GAL5, STX4, STXBP2, TAGLN, TCF7L1, TIA1, TIMM17B, TIMP4, TIPARP, TLR4, TMEM123,
TMEM134, TMEM176B, TMPRSS3, TMT1A, TNFAIP2, TPD52L1, TRPC1, TSPO, TSPYL5, TXNIP, UCP2, UGT2B28, UROD, VAMP4, VAT1, VCAN, WDTC1, XYLT1, ZDHHC17

Down-regulated or lower (245):
ABCG2, ABHD6, ACLY, ADAT1, ADGRE5, ADGRL2, AK4, AP2B1, AQP4, ATF3, ATF5, AUTS2, BAMBI, BECN1, BIK, BIN1, BNIP3, BTG3, BUD23, C1QA, C1QB, C1QBP, CA9, CADM1, CBR1,
CCNA2, CCNB1, CCND2, CCNF, CCT2, CCT8, CD163, CDC6, CDH1, CES1, CFAP298, CHEK1, CHI3L1, CHODL, CHORDC1, CKAP4, COLEC12, COPS7A, CTPS1, CUL1, CUX2, CX3CR1, CXADR, CXCL10, CYCS,
DACH1, DDX10, DENND1A, DKC1, DLG5, DLX2, DNAJA1, DNAJB6, DNAJC2, DRC9, DUSP2, EFNB2, EGR2, EIF2S3, EIF5A, ELOVL5, EMILIN1, EMX2, ENAH, ENC1, ENO2, EPB41L2, EPHA4, ESR1, ESRP2,
ETS1, FAM171A1, FARSA, FASN, FGFR3, GJA1, GLUL, GNAI1, GNAS, GNL2, GNLY, GOLIM4, GPER1, GPNMB, GPRC5A, GREB1, GRIA2, GSTZ1, GTPBP4, HEATR1, HK2, HOXA10, HP, HPRT1, HSPA8,
HSPD1, HSPH1, ID3, IFI30, IFI44, IFI44L, IGFBP2, IL13RA2, IL20RA, IMPDH2, ISG20L2, JMJD6, KCNJ2, KCNN3, KCTD5, KLF2, KPNA2, KRT6A, LBR, LDHA, LPAR6, LRIG1, LRP4, LSM12, LYPD3,
MAFB, MAP4K4, MCAM, MCM10, MED17, MKNK1, MMP10, MMP12, MRTO4, MX1, MYBPC1, MYO1B, NAA15, NDNF, NECAP1, NME1, NOP2, NPM1, NPTX2, NR2F1, NR4A2, NRIP3, NRN1, NSDHL, NTRK2,
NUP88, OAS2, OBSL1, ODC1, ORM1, OXA1L, PAICS, PBK, PDLIM3, PDZRN3, PGBD5, PGC, PI3, PLIN2, PLK2, PLPP3, PLTP, POLR2B, POPDC3, PSMB7, PSMD12, PSMD6, PSME3, PTP4A1, PTX3,
PUS7, PWP2, QDPR, RAN, RBM28, RHOBTB3, RPN2, RPP38, RRM2, RRP12, S100A2, S100A8, S100A9, SATB2, SCD, SELENBP1, SEMA6A, SERPINA1, SERPIND1, SFN, SFTPA2, SIK1, SLC16A1, SLC2A5, SLC6A8,
SMARCA4, SMYD2, SNCA, SOD1, SPAG6, SPARCL1, SPTAN1, SPTBN1, STAM, STAP2, STC2, STX3, STXBP6, SYK, TACSTD2, TARP, TATDN2, TBC1D9, TCP1, TDP2, TEAD1, TIGAR, TLE1, TRIB1, TRIB2,
TRIM36, TSPAN1, TSPAN5, TSPAN7, TSR1, TUBA4A, TUBB, TUBB2A, TUBB3, TUBB4B, TYROBP, UBE2G2, UBE3C, WNT5A, ZIC1, ZNF124, ZNF217, ZNF232, ZNF274, ZNF395
